# Module intronic te members gene, PMC6720085 (Table3)

Organism: Homo sapiens
Source: Enrichr library Table Mining of CRISPR Studies
Set type: hits from tables of published CRISPR screens

Genes (14):
SLC25A27, LUC7L3, NKTR, N4BP2L2-IT2, HNRNPU, ANKRD36, OGT, MDM4, ASMTL-AS1, AHSA2P, LUC7L, CCNL2, FAM13A-AS1, SEC31B

Study: PMC6720085
